CHEK2 KD HUMAN GSE54268 SAMPLE 694
Homo sapiens, KEA3, kinase perturbations GEO library

Content: genes that change after a single kinase is perturbed (GEO study)

Genes (376):
IGFBP3, PTGES, ITGB2, ECH1, DENND2D, OSGIN2, TMEM175, LEMD1, GDPD3, ZDHHC4, ARID5B, CLDN7, NCOA7, PDZK1IP1, PTK6, P4HTM, NPEPL1, GSE1, CA9, TLR1, DYNLT2B, ALDH5A1, MSRB2, PROM2, GPNMB,
WNT5A, PADI4, DEFB1, PCED1B, CES1, TATDN1, COX7A1, H2AJ, PLPP2, PLCXD3, ABCB6, REPIN1, TMEM42, CAT, TRAPPC6A, KCTD13, CLCN7, BCL6, AZGP1, BIN1, ZNF428, GSTK1, IL17C, TMEM139, C3,
LCP1, NINJ1, F12, CA2, GLB1L2, PLAAT3, GCHFR, LCN2, SLC16A14, SLC6A14, CLCA2, ZNF581, HOXC13, VSIG10L, KLK5, ELF3, VASN, PLAAT4, LOC93622, CREG1, PSCA, NAT14, SLITRK6, MAPK3, MYEOV,
CFD, NR1H3, FXYD3, TCN1, PI3, HOXA5, CMBL, ATP6V0E2, BAMBI, BCO1, TMEM45A, CALB2, SMIM14, CEACAM1, P3H2, SGPP2, BGN, MIR100HG, NAMPT, CDC42EP4, CXADR, PGD, RAB26, ANKRD33, HS3ST3A1,
ECHDC3, FAM234A, TTYH3, ETFDH, LYRM1, BFAR, QPCT, CELSR3, POGLUT3, SPTSSA, PLXDC2, IL20RB, MGP, SCPEP1, ELL3, S100P, GBP2, SLC16A4, CLIC3, TNFRSF11B, SERPINA3, MUC1, GPX2, MXD4, MARCKSL1,
PCSK5, ASMTL, SIDT2, GLRB, EPDR1, UBE2D4, GDF15, HS6ST2, ABLIM3, AKR1C4, COBL, DECR1, SETD6, TBL1X, H1-2, CUEDC2, MFSD1, SAA2, MAN2B2, CHCHD10, RERG, KRT24, RAP1GAP, RHBDF1, MANSC1,
PIR, EVPL, SERPINB4, S100A9, KIF13B, MGST2, SCARB2, NHERF1, S100A4, SLC33A2, CYP4X1, CYP1A1, AKR1B1, PCOLCE2, STC1, LPL, DCAKD, ARK2C, SH3PXD2B, ACTA2, ACSL1, PLAC8, CYBA, CRABP2, VCAN,
TENT5A, ZFPM1, LYPD3, YPEL3, SLC16A5, AKR1B10, HMGCS2, HBP1, PNLIPRP3, GCNT3, PINK1, KRCC1, ZFP90, APRT, MLLT11, SCARNA9, NR4A2, FBXL16, HOXA10, TNNI2, FABP4, LGALS7B, CD163L1, ACAA2, ATP6V1B1,
KRTCAP3, KLHL24, CST6, TM7SF2, RPL34, ACKR3, PIEZO1, PTOV1, CSGALNACT1, PDK4, DENND11, CPVL, AKR1B15, XIST, LAPTM4B, NIPSNAP1, KRT15, GLS, IRX3, KCTD20, IDH1, SOX4, FBP1, CTSH, CKLF,
FGF2, NICN1, ITM2C, ERVMER34-1, OSBP2, ATP5MK, ABCC3, S100A7, BAIAP2L2, CRACDL, RAB40B, CXXC5, FERMT2, GATA3, SMIM19, CEBPD, SGSM2, BTG1, DNAL4, SNCAIP, TNFSF9, WFDC2, PDGFC, IL6, ASS1,
MSLN, RPL28, GFOD2, GCLC, LIMCH1, DBNDD1, C1QTNF1, CYP24A1, MBOAT7, NUPR1, KRT80, TRAP1, SEL1L3, SLC27A5, SLC11A2, NCCRP1, ALDH3A2, OXR1, CRIP1, MAP3K5, FOXQ1, CHURC1, BHLHE41, PAPPA, PXDN,
MSRB1, SERPINE2, NMB, TYMP, HTATIP2, CTXN1, CD14, TNS3, LY6E, GABRE, AKR1C3, IDH2, KYNU, HSPA1B, AIF1L, TXNIP, SLC39A8, CITED2, FOXA1, BCKDHA, GNE, DIO2, SQSTM1, ALDH3A1, SEMA3C,
CYP1B1, ANPEP, ARL14, S100A8, CCL20, ACOX2, DECR2, COL8A1, RARRES1, CFB, TMC4, CLDN8, COXFA4L3, FTH1P3, IRX5, TRIB2, LAGE3, NME4, SOD2, CLDN1, LRP3, HOXA9, TNFAIP2, TMEM187, MYO5C,
BSPRY, TMEM205, ACY1, VGF, CD70, DDIT4, PAM, MRM3, TSKU, RBM47, TMT1A, OSR1, EPHX1, CYBRD1, AKR1C2, TCF25, LXN, NME3, TCTN1, IRF2BPL, UBR5, CHMP1B, C5orf46, BNIP3L, TEAD2,
TRIM2, SHROOM3, ATOSA, SYNE4, FTH1, FAP, TST, CYB5A, NOTCH3, SEMA6A, EPHX4, CYFIP2, MAFB, CTSD, SRGN, NQO1, DDIT4L, ABCC2, LOC644936, NUP210, ANGPT1, ARHGAP32, ROS1, IMPA2, FBXO32,
RRM2B
